Set: LJP005 HS578T 24H-trametinib-1.11
Species: Homo sapiens
Database: Enrichr library LINCS L1000 Chem Pert
Set type: genes differentially expressed after treatment with a drug or compound
Resource: https://clue.io/

Up-regulated or higher (110):
- PPP1R3C (protein phosphatase 1 regulatory subunit 3C)
- RIT1 (Ras like without CAAX 1)
- CYFIP2 (cytoplasmic FMR1 interacting protein 2)
- MAGED2 (MAGE family member D2)
- ATXN1 (ataxin 1)
- MXRA5 (matrix remodeling associated 5)
- SPON2 (spondin 2)
- IGHM (immunoglobulin heavy constant mu)
- WFDC1 (WAP four-disulfide core domain 1)
- MYH10 (myosin heavy chain 10)
- ANXA4 (annexin A4)
- MSMO1 (methylsterol monooxygenase 1)
- SLC2A1 (solute carrier family 2 member 1)
- SLC25A4 (solute carrier family 25 member 4)
- PDIA5 (protein disulfide isomerase family A member 5)
- PIR (pirin)
- ID2 (inhibitor of DNA binding 2)
- SERPINB1 (serpin family B member 1)
- CRYAB (crystallin alpha B)
- NXN (nucleoredoxin)
- CD58 (CD58 molecule)
- FSTL3 (follistatin like 3)
- EFNA1 (ephrin A1)
- SLC1A4 (solute carrier family 1 member 4)
- EVL (Enah/Vasp-like)
- SCD (stearoyl-CoA desaturase)
- TTC39A (tetratricopeptide repeat domain 39A)
- GLUL (glutamate-ammonia ligase)
- FAM117A (family with sequence similarity 117 member A)
- PPBP (pro-platelet basic protein)
- CDKN1A (cyclin dependent kinase inhibitor 1A)
- NEFH (neurofilament heavy chain)
- ITGA7 (integrin subunit alpha 7)
- FEZ1 (fasciculation and elongation protein zeta 1)
- TSC22D3 (TSC22 domain family member 3)
- GDPD5 (glycerophosphodiester phosphodiesterase domain containing 5)
- ACTC1 (actin alpha cardiac muscle 1)
- KIFAP3 (kinesin associated protein 3)
- NEFL (neurofilament light chain)
- SST (somatostatin)
- TNS1 (tensin 1)
- H2AC6 (H2A clustered histone 6)
- LYZ (lysozyme)
- HILPDA (hypoxia inducible lipid droplet associated)
- NUPR1 (nuclear protein 1, transcriptional regulator)
- SQLE (squalene epoxidase)
- SULT1A1 (sulfotransferase family 1A member 1)
- GLS (glutaminase)
- TRAF5 (TNF receptor associated factor 5)
- KTN1 (kinectin 1)
- SYNGR3 (synaptogyrin 3)
- RAB9A (RAB9A, member RAS oncogene family)
- RARRES2 (retinoic acid receptor responder 2)
- GSTM3 (glutathione S-transferase mu 3)
- FABP3 (fatty acid binding protein 3)
- H2BC5 (H2B clustered histone 5)
- HMOX1 (heme oxygenase 1)
- ILK (integrin linked kinase)
- PCP4 (Purkinje cell protein 4)
- H2BC12 (H2B clustered histone 12)
- TPD52L1 (TPD52 like 1)
- ACTA1 (actin alpha 1, skeletal muscle)
- IGKC (immunoglobulin kappa constant)
- CXCL13 (C-X-C motif chemokine ligand 13)
- GADD45B (growth arrest and DNA damage inducible beta)
- MATN2 (matrilin 2)
- SLC25A36 (solute carrier family 25 member 36)
- IL32 (interleukin 32)
- HSPG2 (heparan sulfate proteoglycan 2)
- MTSS1 (MTSS I-BAR domain containing 1)
- ATP1B1 (ATPase Na+/K+ transporting subunit beta 1)
- ENTPD1 (ectonucleoside triphosphate diphosphohydrolase 1)
- HLA-DQA1 (major histocompatibility complex, class II, DQ alpha 1)
- NCAM1 (neural cell adhesion molecule 1)
- S100A8 (S100 calcium binding protein A8)
- PLXNB2 (plexin B2)
- CA12 (carbonic anhydrase 12)
- FLRT3 (fibronectin leucine rich transmembrane protein 3)
- BAMBI (BMP and activin membrane bound inhibitor)
- DDR1 (discoidin domain receptor tyrosine kinase 1)
- PALLD (palladin, cytoskeletal associated protein)
- SDC2 (syndecan 2)
- ARMCX3 (armadillo repeat containing X-linked 3)
- COL11A1 (collagen type XI alpha 1 chain)
- AOPEP (aminopeptidase O (putative))
- NREP (neuronal regeneration related protein)
- NDRG1 (N-myc downstream regulated 1)
- LMOD1 (leiomodin 1)
- HBB (hemoglobin subunit beta)
- LIMS2 (LIM zinc finger domain containing 2)
- DUSP22 (dual specificity phosphatase 22)
- DSTN (destrin, actin depolymerizing factor)
- IGSF3 (immunoglobulin superfamily member 3)
- FUCA1 (alpha-L-fucosidase 1)
- UBXN4 (UBX domain protein 4)
- ENO2 (enolase 2)
- PPP1R2 (protein phosphatase 1 regulatory inhibitor subunit 2)
- SELENOP (selenoprotein P)
- EPAS1 (endothelial PAS domain protein 1)
- TNNC1 (troponin C1, slow skeletal and cardiac type)
- CEACAM5 (CEA cell adhesion molecule 5)
- SOX4 (SRY-box transcription factor 4)
- NFE2L1 (NFE2 like bZIP transcription factor 1)
- RASGRP1 (RAS guanyl releasing protein 1)
- FOLR1 (folate receptor alpha)
- REEP1 (receptor accessory protein 1)
- BCL3 (BCL3 transcription coactivator)
- FADS2 (fatty acid desaturase 2)
- S100A9 (S100 calcium binding protein A9)
- SSBP2 (single stranded DNA binding protein 2)

Down-regulated or lower (151):
IL1R2, FANCI, HJURP, FOSL1, TACC3, GINS3, NEMP1, CLDN3, CEP55, MCM10, MKI67, HELLS, UBR7, VRK1, ZWILCH, GABRP, NASP, CKS2, DTL, TOP2A, SMURF2, PAQR4, ETV1, MELK, CYCS,
RAD51, IGF2BP3, NAV3, ATAD2, PSIP1, POLE2, DKK1, TK1, ADGRE5, ZWINT, DSCC1, CCNF, SLC25A13, MCM6, CDK1, USP1, LIG1, LMNB2, NT5E, SERPINE1, GGCT, SPC25, PCLAF, PCNA, MCM4,
EMP1, CCN2, MLPH, SMC2, UNG, ELOVL6, HMGA1, CDC25A, ADRB2, SCGB2A1, GALNT3, CCNE2, PLAU, TRIP6, STX1A, PLK1, FANCG, SFRP1, PNP, MAD2L1, SPRY2, DUSP6, E2F2, NDC80, CDC6,
UBE2S, TMPO, TLR4, KIF18B, ST3GAL5, NET1, ASF1B, MYC, FEN1, POLR1G, DDX3Y, AURKB, MCM7, GINS2, PRIM1, KIF11, CXCL1, BRCA1, STEAP1, CHEK2, FLRT2, RNASEH2A, GINS1, TRIP13, ALDH1A3,
FOXM1, TYMS, RANBP1, H2AX, ORC6, PRPF4, CENPU, MCM3, RRM2, RFC3, CCNA2, TFPI2, F2RL1, EREG, UBE2C, MAP7, CCND1, SOX9, DHFR, PHLDA2, RAD51AP1, NEIL3, EXO1, CKS1B, IFRD2,
MSH2, MCM5, PRKDC, NUSAP1, HBEGF, CDC45, HMGB2, RRM1, NCAPG2, GTSE1, EZH2, NEK2, MYBL1, CSE1L, YKT6, CDT1, BUB3, LPAR1, RFC2, SUV39H1, CDCA4, SHCBP1, FABP5, PHLDA1, JUN,
TIMELESS
